Gene set: GSE166783_3_v_2_tp53_human
Species: Homo sapiens
Database: Harmonizome dataset RummaGEO Gene Perturbation Signatures
Description: wt ctrl material input pbs wild type hct116 vs tp53 ko ncs rpf material ribosome protected fragments neocarzinostatin (4 h) / hct116 (RummaGEO, )
Study: GSE166783
Link: https://rummageo.com/term-search?q=GSE166783
Set type: gene perturbation
Association: gene-gene perturbation associations by differential expression of genes across RNA-seq samples from NCBI GEO
Measurement: gene expression by RNA-seq

Increased expression (1144):
AARS1, AATF, ABRACL, ACOT7, ACTR2, ACYP1, ADH5, ADIRF, ADRM1, AHCY, AHSA1, AIFM1, AIFM2, AIMP1, AIMP2, AK1, AKIRIN2, AKR1B1, ALAS1, ALDH7A1, ALYREF, ANAPC10, ANAPC11, ANKHD1-EIF4EBP3, ANP32A,
ANP32B, ANP32E, ANXA1, ANXA3, ANXA4, ANXA5, ANXA7, AP2B1, AP2S1, APEX1, APOBEC3B, APOBEC3C, APOO, ARCN1, AREG, ARHGAP1, ARHGAP17, ARHGDIA, ARL10, ARL3, ARPC3, ARPC4-TTLL3, ASDURF, ASH2L, ASNS,
ATAT1, ATIC, ATN1, ATOX1, ATP1A4, ATP5F1A, ATP5F1B, ATP5F1C, ATP5F1D, ATP5F1E, ATP5IF1, ATP5MC1, ATP5MC2, ATP5ME, ATP5MF, ATP5MG, ATP5MJ, ATP5MK, ATP5PB, ATP5PD, ATP5PF, ATP5PO, ATP6V0C, ATP6V1E1, ATP6V1F,
ATXN10, ATXN2L, AURKAIP1, BABAM2, BACC1, BANF1, BCAS2, BCCIP, BCL2L12, BCL2L2-PABPN1, BEX2, BLMH, BLVRA, BOLA2B, BRD4, BRIX1, BTG3, BTN3A3, BUD31, BYSL, C11orf58, C11orf68, C11orf98, C14orf39, C19orf53,
C1QBP, C20orf96, C8orf44-SGK3, CACYBP, CALB2, CALM1, CALM2, CALR, CAMK2D, CAPNS1, CAPZB, CARS1, CAVIN3, CBX3, CCDC12, CCDC124, CCDC86, CCL20, CCN2, CCNH, CCNK, CCT2, CCT3, CCT4, CCT5,
CCT6A, CCT7, CCT8, CD163L1, CD44, CD68, CD9, CDA, CDC123, CDC20, CDC26, CDC37, CDC42, CDK11A, CDK11B, CEBPZOS, CENPW, CETN2, CETN3, CFDP1, CHAMP1, CHCHD1, CHCHD10, CHCHD2, CHERP,
CHMP2A, CHMP4B, CHMP5, CHORDC1, CHTF8, CHURC1-FNTB, CIB1, CKB, CKS2, CLIC1, CLTA, CLTC, CLU, CMBL, CMC1, CMSS1, CNDP2, CNFN, CNN2, CNN3, CNOT3, COASY, COMMD3, COPA, COPG1,
COPG2, COPS2, COPS4, COPS5, COPS6, COPS9, COPZ1, CORO1C, COX17, COX4I1, COX5A, COX5B, COX6A1, COX6B1, COX6C, COX7A2, COX7B, COX7C, COX8A, COXFA4, CPNE1, CPT1A, CRABP2, CRYZL1, CS,
CSNK1D, CSNK2A2, CSNK2B, CSTA, CSTB, CSTF2, CSTF3, CTNNA1, CTNNB1, CTNNBL1, CTPS1, CTSB, CUTA, CXCL8, CYB5R3, CYP24A1, CYSTM1, DAAM2-AS1, DAD1, DBI, DCAF13, DCTN2, DCTN3, DCTN6, DDB1,
DDX1, DDX10, DDX19B, DDX24, DDX39A, DDX39B, DDX42, DDX46, DDX5, DEGS1, DHFR, DHPS, DHRS4, DKK1, DLGAP4, DNAJA1, DNAJB11, DNAJC5, DNAJC7, DNTTIP1, DPH6, DPM1, DPM3, DPY30, DSTN,
DTNBP1, DUT, DYNC1LI1, DYNC2LI1, DYNLL1, DYNLRB1, DYNLT1, DYNLT2B, ECH1, EDF1, EED, EEF1A1, EEF1A2, EEF1D, EFTUD2, EHD2, EIF1, EIF1B, EIF2S1, EIF2S3B, EIF3C, EIF3CL, EIF3D, EIF3F, EIF3H,
EIF3I, EIF3J, EIF3K, EIF3M, EIF4A1, EIF4A3, EIF5B, EIF6, ELAVL1, ELOC, ELP5, EMC2, EMC6, EMC7, EMD, EML2, EMP3, ENO1, ENO2, ENTPD2, ENY2, EPB41L2, EPCAM, EPHX1, EPRS1,
EPS15L1, ERH, ESD, ETFB, EWSR1, EXOSC5, EXOSC7, EXOSC8, EXOSC9, EZR, F8A2, F8A3, FABP5, FAIM, FAM162A, FAM50A, FARSB, FASN, FAU, FBL, FDFT1, FDPS, FHL2, FKBP3, FKBP4,
FMC1-LUC7L2, FOSL1, FPGT-TNNI3K, FRA10AC1, FRG1, FUBP1, FUS, FXYD1, FXYD5, GABARAP, GABARAPL2, GAPDH, GAR1, GARS1, GART, GDF15, GDI1, GLRX3, GLYR1, GMDS, GMNN, GMPS, GNAS, GNB1, GNB2,
GNG5, GNL2, GNPDA1, GOLT1A, GPATCH4, GPS1, GSK3A, GSTO1, GSTO2, GSTP1, GSTT2B, GTF2A2, GTF2F2, GTF2H2C, GTF2H4, GTF2H5, GTPBP4, GTSF1, H1-0, H1-2, H1-4, H2AC11, H2AC21, H2AC4, H2AC6,
H2AX, H2AZ1, H2BC11, H2BC12, H2BC14, H2BC15, H2BC17, H2BC18, H2BC21, H2BC4, H2BC5, H2BC6, H2BC9, H3-3B, H3C7, H4C15, HADH, HARS1, HAT1, HDAC1, HEBP1, HIBCH, HIF1A, HINT1, HMBS,
HMGA1, HMGB1, HMGB2, HMGCS1, HMGN3, HMGN5, HMOX1, HNRNPA1, HNRNPA1L2, HNRNPA1L3, HNRNPA2B1, HNRNPA3, HNRNPAB, HNRNPC, HNRNPD, HNRNPDL, HNRNPH1, HNRNPH2, HNRNPH3, HNRNPK, HNRNPM, HNRNPR, HNRNPU, HNRNPUL2, HPRT1,
HRNR, HSBP1, HSD17B10, HSD17B4, HSP90AA1, HSP90AB1, HSP90B1, HSPA4, HSPA5, HSPA8, HSPA9, HSPB1, HSPD1, HSPE1, HSPE1-MOB4, HTATSF1, HYPK, IDH3G, IFITM2, IFITM3, IFT25, IFT43, IGFBP6, IL18, ILF2,
IMPDH2, INO80C, IP6K2, ITGB3BP, IWS1, JMJD6, JPT1, JUP, KCNN4, KDELR1, KHDRBS1, KHSRP, KIFBP, KLF2, KPNA2, KPNA3, KRT10, KRT18, KRT19, KRT8, KRT80, KRT81, KRT85, KRTCAP2, LACTB2,
LAMTOR5, LAPTM4A, LAS1L, LDHA, LDHB, LDHD, LDLR, LEO1, LGALS1, LGALS3, LOC101928965, LOC112694756, LSM2, LSM3, LSM6, LSM7, LTA4H, LTV1, LUC7L3, LURAP1L, LYAR, M1AP, MAGEB2, MAGOHB, MANBAL,
MAOB, MAP1B, MAP1LC3B2, MAP2K3, MAP4, MAPRE1, MAPRE3, MAT2A, MCM6, MCTS1, MCTS2, MDC1, MDH1, MDH2, MDK, MED10, MED27, METAP1, METAP2, METTL5, MFAP1, MGST1, MGST3, MIA, MICOS10,
MIX23, MMADHC, MNAT1, MORF4L1, MPHOSPH6, MRPL1, MRPL12, MRPL13, MRPL15, MRPL16, MRPL18, MRPL20, MRPL21, MRPL24, MRPL33, MRPL36, MRPL37, MRPL39, MRPL4, MRPL40, MRPL41, MRPL48, MRPL51, MRPL52, MRPL53,
MRPL58, MRPS18A, MRPS18B, MRPS18C, MRPS2, MRPS21, MRPS23, MRPS35, MRPS6, MRPS9, MSN, MSX2, MT1E, MT1G, MT1X, MT2A, MTHFD1L, MTLN, MYG1, MYL12A, MYL12B, MYL6, MYL9, NAA10, NAA15,
NAA20, NAA38, NACA, NAF1, NAP1L1, NARS1, NASP, NAT10, NDUFA1, NDUFA11, NDUFA12, NDUFA13, NDUFA2, NDUFA3, NDUFA6, NDUFA7, NDUFA8, NDUFAB1, NDUFAF2, NDUFAF4, NDUFB1, NDUFB10, NDUFB11, NDUFB2, NDUFB3,
NDUFB4, NDUFB6, NDUFB8, NDUFB9, NDUFC1, NDUFC2, NDUFS3, NDUFS4, NDUFS5, NDUFS6, NEDD8, NEDD8-MDP1, NFE2L2, NFKB2, NFKBIA, NFYC, NIFK, NME1, NME1-NME2, NME2, NMU, NOB1, NOCT, NOL11, NOL7,
NOP10, NOP14, NOP16, NOP58, NPM1, NQO1, NR1D1, NR4A2, NRDC, NRGN, NSA2, NSDHL, NSFL1C, NSRP1, NUB1, NUDC, NUDT5, NUDT9, NUFIP1, NUP37, NXF1, OCIAD2, OST4, OTUB1, OXA1L,
P4HB, PA2G4, PAF1, PAICS, PAIP2, PARK7, PARP2, PBDC1, PBK, PCBP1, PCBP2, PCDHB16, PCGF2, PCK2, PCNA, PDAP1, PDCD10, PDCD4, PDCL3, PDHA1, PDIA3, PDLIM1, PDLIM7, PET100, PFDN1,
PFDN2, PFDN4, PFDN5, PFDN6, PFKP, PFN1, PFN2, PGK1, PHB2, PHGDH, PHLDA2, PHPT1, PIN4, PIR, PITPNB, PITRM1, PKM, PLAA, PLAUR, PLK2, PLP2, PLRG1, PMM1, PMPCA, PMVK,
PNN, PNPLA2, POLR1A, POLR1E, POLR2A, POLR2E, POLR2F, POLR2G, POLR2H, POLR2I, POLR2K, POLR2L, POLR3K, POMP, POTEF, PPA1, PPDPF, PPIA, PPIAL4E, PPIAL4H, PPIB, PPID, PPIF, PPIH, PPME1,
PPP1R7, PPP2R2A, PPP3CA, PPP3R1, PPP6C, PPY, PRAF2, PRDX1, PRDX2, PRDX5, PRKCA, PRKCD, PRMT1, PRMT5, PRORP, PRPF38B, PSAT1, PSMA1, PSMA2, PSMA3, PSMA4, PSMA5, PSMA6, PSMA7, PSMB1,
PSMB2, PSMB3, PSMB4, PSMB5, PSMB6, PSMB7, PSMC1, PSMC2, PSMC3, PSMC4, PSMC5, PSMC6, PSMD10, PSMD11, PSMD12, PSMD13, PSMD14, PSMD2, PSMD4, PSMD6, PSMD7, PSME1, PSME2, PSME3, PSMF1,
PTBP1, PTGES3, PTGR1, PTMA, PTMS, PTPN6, PTRH2, PTTG1, PUM3, PYGL, QDPR, RAB11A, RAB13, RAB1A, RAB35, RAB43, RAB7A, RAB8A, RABL2A, RACK1, RAD23B, RALA, RAN, RANBP1, RAP1A,
RBBP4, RBIS, RBM26, RBM3, RBM4, RBM8A, RBP1, RBP7, RBPMS2, RBX1, REEP4, RELA, RELB, REXO2, RGPD8, RHOA, RIOK2, RNASE7, RNASEH2A, RNASEK, RNF181, RNF214, ROMO1, RPA3, RPF2,
RPIA, RPL11, RPL14, RPL15, RPL17-C18orf32, RPL19, RPL21, RPL22L1, RPL23, RPL26, RPL26L1, RPL27, RPL27A, RPL28, RPL29, RPL3, RPL30, RPL31, RPL32, RPL34, RPL35, RPL35A, RPL36A-HNRNPH2, RPL36AL, RPL38,
RPL39, RPL5, RPL6, RPL7, RPL7A, RPL8, RPLP2, RPS10, RPS11, RPS13, RPS14, RPS15, RPS15A, RPS16, RPS17, RPS18, RPS19, RPS21, RPS23, RPS24, RPS25, RPS26, RPS27, RPS27A, RPS27L,
RPS29, RPS3, RPS4X, RPS5, RPS7, RPS8, RPS9, RRAS, RRM1, RRM2, RSL1D1, RSL24D1, RSU1, RTL8A, RTL8C, RTN3, RTRAF, RUVBL1, S100A10, S100A11, S100A13, S100A2, S100A3, S100A6, S100A9,
SAAL1, SAFB, SAFB2, SAMM50, SAP18, SAP30BP, SARNP, SARS1, SCAF4, SDCBP, SDHC, SDR39U1, SEC13, SEC61B, SEC61G, SEH1L, SEM1, SERF2, SERPINB1, SERPINB5, SERPINB6, SERPINE2, SF1, SF3A1, SF3A2,
SF3A3, SF3B2, SF3B4, SF3B5, SF3B6, SFPQ, SH2D4A, SH3BGRL3, SH3KBP1, SKIC8, SKP1, SLC25A3, SLC25A5, SLC39A4, SLC3A2, SLIRP, SMARCA1, SMARCB1, SMDT1, SMIM26, SMIM44, SMN1, SMNDC1, SNAI1, SNAP23,
SNRNP200, SNRNP27, SNRPA, SNRPA1, SNRPB, SNRPB2, SNRPC, SNRPD2, SNRPE, SNRPF, SNRPG, SNW1, SNX1, SOAT1, SOAT2, SOD1, SORD, SOX9, SP2, SPC25, SPCS2, SQSTM1, SRI, SRP14, SRP54,
SRP68, SRRM1, SRRM2, SRSF4, SRSF5, SRSF7, SSB, SSBP1, SSR4, STEAP1, STIP1, STMN1, STMP1, STXBP1, STXBP6, SUB1, SUCLG1, SUPT16H, SYF2, SYN3, SYNJ2BP-COX16, SYPL1, TACC3, TAF15, TAF1A,
TAGLN2, TALDO1, TARDBP, TATDN1, TBCA, TBCB, TBP, TECR, TFAP2A, TFB1M, TFG, TGFB1, TGIF2-RAB5IF, THOC7, THYN1, TIAL1, TICAM1, TIMM10, TIMM17B, TIMM23, TIMM8A, TIMP1, TIPIN, TKT, TM4SF18,
TMA7, TMEM126A, TMEM14C, TMEM256, TMEM50A, TMSB10, TMSB4X, TNFAIP3, TNS4, TOB1, TOMM6, TOMM7, TOP1, TP53RK, TPI1, TPM2, TPM3, TPTEP2-CSNK1E, TRA2A, TRA2B, TRAPPC1, TRAPPC4, TRIP4, TRMT112, TSG101,
TSLIG3B, TTC1, TUBA1A, TUBA1B, TUBA1C, TUBA4A, TUBB2A, TUBB4A, TUBB4B, TWF2, TXN2, TXNDC9, TXNL1, TYMS, U2AF1, UBA1, UBA52, UBAP2L, UBB, UBC, UBE2A, UBE2C, UBE2I, UBE2L3, UBE2M,
UBE2T, UBE2V1, UBL4A, UBL5, UBLCP1, UBQLN2, UBXN1, UFC1, UFD1, UNC13D, UPF3B, UQCC5, UQCR10, UQCRB, UQCRC2, UQCRH, UQCRHL, URGCP-MRPS24, USP11, USP14, USP4, USP5, UTP11, UTP3, UTP4,
UTP6, UXT, VAMP2, VAMP8, VCP, VDAC1, VDAC2, VDAC3, VGF, VPS25, VPS26A, VPS28, VPS29, VPS35, VPS72, VSNL1, VTA1, WARS1, WBP2, WDR18, WDR83OS, WFDC3, XAB2, XPA, XRCC5,
XRCC6, YARS1, YWHAB, YWHAE, YWHAH, YWHAQ, YWHAZ, ZBED2, ZC3H13, ZHX1-C8orf76, ZMAT2, ZNF296, ZNF326, ZNF622, ZNF706, ZNF83, ZNRD2, ZRANB2, ZYX

Decreased expression (1231):
ZBTB20, ZNF263, UBE2Q2, MGAT4B, TMEM203, RGPD5, INSYN1, HDAC5, NCOR1, KANTR, NTAN1, RFX5, AKAP1, B3GALT6, POLR2M, DOC2B, MED13, GOLGA4, FRYL, METTL9, PTPN4, COCH, RNF139, TRABD2A, REV3L,
PKP4, CDK2AP1, CMTM3, PCNX2, MACC1, ACE2, ANKS6, CHRNG, RGS2, TET3, CTAGE8, MTDH, RABEP1, HR, GXYLT2, MARCHF2, SNX18, ZNF367, MIURF, GPR180, STK35, TLCD4, FBXO10, NUS1, CACUL1,
BMP6, OSGIN2, C1orf56, RHOQ, TMEM129, OGFRL1, IL1R1, PRKAR2B, NPIPB2, MAMDC2, TMEM154, TBC1D3I, MED12L, ZNF37A, RASSF3, VSIG10, EXOSC6, CLVS1, WTIP, PRMT7, MXRA7, STARD7, KHNYN, TEAD1, PMFBP1,
SRF, FMO1, CIMIP2A, SYT15B, UST, PDXP, TTL, CTDSPL, TYRO3, HYAL2, SLC35E2B, TM7SF3, ALDH1L1, KIAA0319L, CHEK2, ZNF704, GOLM2, IL18BP, SLC7A2, IQCE, FBXO45, SLC25A39, TBL1XR1, ULK2, TRAF7,
IFRD2, TMEM123, ADAM15, TNFRSF21, KATNAL1, KIF26A, LIMK1, KCNJ15, NOTCH2NLB, ENTPD7, TMEM170A, ID2, AVIL, NOTCH1, SMAD2, NKD1, SARM1, CHSY1, CELSR1, NEK4, C3orf62, VEGFB, ARHGEF38, TMEM219, CCDC3,
FAM168B, SLC16A6, LRFN4, TGIF2, DENND11, SYNE2, PTEN, INSIG1, VGLL3, NBPF26, GNAI1, ARPP19, MINDY2, DTX4, SLC9D1, TRAM2, DNAH11, ANKH, STK11, ABCA2, KBTBD8, RBFOX2, FKRP, OSBPL10, CNOT6,
DEPDC1, SSTR5, CENATAC, SAMD11, KCTD20, SLC35A3, PCNX4, OR51I2, CCDC7, CLIP2, EFCAB14, LRTOMT, NLRC3, KCTD19, ARHGEF12, RMND5A, CHFR, ARGFX, FZD4, FOXN3, BRWD1, FAM184A, KLHL42, RPSA2, SLC29A4,
ZBTB8A, RNF144A, MGAT4A, ARHGAP5, NAIP, MKX, CSP2, RCN1, ACSM3, PITPNM1, ZNF566, FTH1, CDK6, TGFBR1, TMTC3, CHRM3, MEIS3, JAG2, SSTR2, ZNF222, MAL2, FRK, ZFP30, TIMCC, SPATA13,
AGBL5, MAP3K7CL, ANKRD9, MAPKAPK5, GASK1A, TRIM37, SPECC1L, ARFGEF2, ZNF667, PPP2R2C, MARVELD1, FAM120AOS, FCGR2A, CAMSAP1, UBE2W, MED13L, LMNB2, ARPC1A, RBM15B, CD226, CNTN3, PARP6, NR1I3, GPR37L1, PRKX,
HIPK3, IDS, ZNF850, MARCKS, DSC3, CIITA, ATM, SLA2, IL17RD, ZNF483, ANO4, SLC4A8, ELL2, SHANK3, GNA13, WWC1, AMY1C, CREBZF, KIAA2013, EXT1, SLC46A1, CEP290, TMEM64, MPV17L, CMTM6,
BSCL2, ADIPOR1, RERG, TINAGL1, MBOAT2, NBPF11, PLCXD2, MFAP3L, ADGRL1, ADAP2, HIRA, LRP10, DEAF1, TGFA, RASGRP3, C6orf62, TRPV1, EGLN1, ANKRD33B, ZBTB2, SLC39A1, METRN, SLC25A33, NUFIP2, BOK,
SPTBN1, CCZ1B, ATP13A2, CLPTM1L, ICE1, MAMDC4, NRIP1, ARL5A, SMIM13, KCNQ2, SMG5, CDK16, NETO2, HIGD1A, MNS1, RNF43, KCNJ12, SLC25A21, TMEM158, FAM13B, SGSM2, PPARA, LTB4R2, ALKBH5, MAP3K10,
GTF3A, USP49, ANKIB1, ADO, SLC39A8, EXTL3, PSD3, NSD1, TMEM245, TMOD2, VPS13A, ZFR2, ZNF559, ADCY9, ADAP1, ARHGAP11A, LPGAT1, RNF217, HS6ST1, AMT, HTR1B, KSR2, PDK3, FAM227A, SLC2A4RG,
ZNF780B, XPOT, CASTOR2, JMJD8, TFDP1, ITPRID2, MTMR12, MRGBP, FLNA, GRIN2B, NCS1, SELENOP, DYRK1A, SLC15A3, LEPROT, BRAT1, LYPLA1, DPP4, SPRING1, MAGI1, WDR31, LAIR1, RPL41, NTRK3, KMT2C,
SACK1A, FAM20B, ZCCHC14, CHML, CCL28, AGAP6, SLC20A2, SLC35F5, MYOM3, ZBTB22, NUDT3, KLHDC3, SERHL2, SBF1, FOXD4L5, CHST3, NACC2, LSMEM2, ARAF, ABHD17A, CYP3A5, SLC35E3, ASAH2B, DPEP2, BMAL2,
C5AR2, SLC25A10, KIF6, HTR7, CFAP44, DYRK1B, FAM171A1, SLC9A7, FAM110C, CNTRL, DR1, TMEM54, ABCC6, ABLIM1, NPR2, PTPRU, ZNF518B, SLC9A2, ZDHHC18, PAQR4, PCNX1, ATP8B2, LRRC58, TUG1, PELI2,
EIF4E3, NKX1-2, FMN2, TSPAN17, KIAA0232, SLC1A3, RAPGEF1, FAR2, ZNF577, UBE2D4, PDZD8, RYK, BMPR1A, EMID1, BPNT2, ST6GALNAC6, PLCG2, SAMD8, AMOTL1, EGFL8, KREMEN1, FZD5, CDC5L, MIMS1, RAP1GAP2,
MAN1A1, AHNAK, BLTP2, DPP9, GNAZ, SATB1, LRP3, FBXW7, PILRB, LUC7L2, ARPC1B, MGAT4C, ADGRA3, GCN1, POLK, PPP1R9B, ORAI2, MAP3K21, ZNF664, ARAP2, ODAD2, RSKR, PLEC, MBTD1, COL1A2,
VOPP1, USP48, GUCD1, DNAJC10, TRAF4, SLC39A14, TAF1D, CNTD1, MSL1, PLIN4, KIF1C, VKORC1L1, SNX13, BTBD7, LDLRAD2, WBP1L, ENTPD1, EIF4EBP2, TIMM10B, RNASE3, RPS6KA2, DENND5B, PPP1R15B, SYK, NIPA1,
TCP10L, IBTK, ERBB3, PABPC3, FSCN3, PHC2, CLDN16, PGPEP1, GVQW3, NAA30, BCL2L2, STUM, BTBD6, USF3, TRIB1, CACNA1H, BICD2, MLLT6, OBSCN, ASPH, AGAP1, MIB1, GRK3, SLC38A10, ASPM,
TMEM184B, SRXN1, PACS2, ZNF615, DACT3, HES6, SLC16A7, RPRD1A, GTF2IRD2B, ZNF320, FRRS1L, DCAF8, DEXI, MOSMO, ADRA2C, RAD9A, SOCS6, S1PR3, TMEM200A, LIMA1, DLG5, ZNF354B, LRP8, CD37, AGPAT3,
PCNX3, MARCHF1, LSM8, BRD10, MUSK, RXRA, CRKL, ZNF502, SLMAP, CFAP157, KIAA0930, AEN, TAOK1, WDR45B, TNFAIP8, SLC35D2, ZNF678, EFNB2, ZNF550, ERBB2, AGGF1, ARHGAP18, GNPTAB, PCSK7, TRAF3,
EPHB4, USP12, TIGD5, RNF11, SLFN12L, SLC25A43, ZNF774, RBM38, NUGGC, ARHGAP45, TMEM132A, NF1, SLC7A11, FEM1C, FAM8A1, CSKMT, TRIO, MLEC, NBPF14, GMCL1, FOXO1, PPP1R9A, MPHOSPH9, NPM2, POGK,
PTPRK, MALL, ZNF382, ATP13A3, CTBP1, METRNL, CASP10, PPEF2, MAPK6, ZFTA, POFUT1, ZFP91, MFHAS1, FJX1, CLIP1, TRIM2, KCNMB4, FAM135A, UGCG, EBLN2, KIAA0586, CASP4, RPS6KB2, DDIT4L, EXOC5,
NBPF10, RAP2B, AK4, PXDN, ZNF546, CMTM4, MAP3K2, DYRK2, CCNL1, PLLP, GNAQ, NOLC1, ZDHHC23, MINAR1, FAM111A, FAM89B, FUT4, RAB11FIP2, MXD3, POMK, ZNF331, ZNF845, PTPN13, ZNF621, SRD5A1,
RC3H1, MYH10, DNASE1, ANKRD6, AXIN1, HOMER1, TFPI, PAGR1, EML4, FOXK1, NDUFS7, GPR157, SLC30A9, SSH1, MBTPS1, CTSS, CEP295, SLC35B4, DDI2, ATP9A, VPS54, TIAM1, SPIB, HIC2, MOXD1,
SELENOT, SHROOM3, SNX22, MCAM, ZNF395, ZDHHC20, DPY19L2, RSPH9, TIMP3, DCP2, ZBTB34, FGFRL1, XPO4, HAPSTR1, ACVR2B, FAT1, BDNF, ACSL6, TET1, CREBL2, PTGFRN, MDM2, DCUN1D3, UROS, ZNF793,
LRRIQ1, CEP164, KIFC2, SEMA6B, LCOR, KLF13, TEX2, PHC1, ABCF2, IPCEF1, BMP8B, FBXO41, SLC67A2, ERO1B, ZNF500, POMGNT2, NIN, SLC5A3, NUAK1, ZNF556, AGO2, EXO5, ATP11C, PHYKPL, STIMATE,
YY2, SPNS2, TSPAN14, PLCD4, RNF130, RC3H2, NEMP2, ZNF652, NUDT4B, USP6NL, RINL, YOD1, NOSTRIN, WIPF1, USP46, SOWAHC, ST14, ST3GAL2, STRN, SGPP2, CDV3, UHMK1, XPO6, PTPN11, NUMB,
ARL5B, ANKRD40, NBPF12, TMEM107, PANK3, MTAP, ADGRF1, LIF, SS18L1, FAXDC2, UBAC1, AKT2, LRATD2, TRAK2, PCGF3, TF, KLHL2, TAF5L, BLTP1, CCNY, FAM171B, PIP4K2B, FZD9, FTL, ARHGAP29,
SHISA5, C12orf75, NANOG, SLC44A1, NPIPB13, PURB, SLC35E1, PDF, AVL9, SLC39A9, BEND6, MAB21L3, CERK, INMT, MECP2, CNOT7, SLC66A2, CPM, SPTBN2, ARPIN-AP3S2, ALDH8A1, TUBD1, PLA2G12A, SAMD4A, KLHL36,
ZNF286A, MYCBP2, LRIG2, TNNI1, MDM4, RFLNB, TBC1D14, ATMIN, C6orf120, KTN1, E2F1, CYBRD1, AOC2, MMD, AACS, ST3GAL5, MREG, RAB31, AIDA, BACH2, TMEM134, LAMA5, JOSD1, CCDC28B, DPEP3,
IL6ST, C18orf32, NBPF19, AGO1, RASSF2, CPOX, JMY, EREG, SOCS4, PTP4A2, SYNJ2BP, ICAM1, PPAN-P2RY11, KITLG, CCDC71L, NSMF, PLEKHA3, ERGIC1, PDE4D, SLC15A1, MAZ, UBE2H, TRIM59, ZSCAN29, FUT1,
TMEM170B, ZNF133, INO80D, CAPN10, POTEM, SPECC1, ATP11B, RB1CC1, FLNC, DST, POC1B-GALNT4, ARL6IP1, OAZ3, SZT2, TGFBR2, NPIPB5, SIAH2, MXI1, MTCL1, PGAM5, CENPB, ISY1-RAB43, TVP23A, TRAK1, TCFL5,
CNNM1, TTC3, ISCA1, C2orf69, TEKTIP1, DGCR6L, PRR22, AGPAT5, HIPK2, NBPF20, BRI3BP, ZNF350, MAVS, DLEC1, ZNF496, ABCC2, ELFN2, ZNF276, ZC3H11A, STON1, MSI2, SH3BP2, DGKH, RRAGD, C1orf115,
VMA21, MBNL1, PRKD3, TCF7L1, SLC60A2, ZNF587, INAFM2, SLC38A1, AP1AR, LSM11, MEX3D, LAMA4, HPCAL1, KRT23, DUS1L, IGFBP7, SPOPL, SYT7, APBB2, C2CD2, JCAD, BCR, SACK1F, GPR87, FEM1B,
RPLP0, ENDOD1, SGMS2, RTL6, TMEM181, B4GALT2, MAFG, PLXNA1, SENP2, PLCE1, CA5B, MTURN, TMEM183A, NPIPB3, ZNF614, DPEP1, NIBAN3, ARHGAP21, SLC12A6, UBE3C, SLC4A5, TTLL3, RBBP8, ZNF638, OR51M1,
SLC25A46, PLCL2, OR52D1, ENC1, TMC6, GPRIN2, AP1S3, CTC1, TULP4, GDE1, NSD2, NBAS, FAM81A, VIL1, FSBP, ZBTB39, ZNF221, VCL, RBM27, AKT1, KCNH8, LHFPL2, PKD1, KCNH3, TMEM184A,
NBPF8, PTGDR2, GCNT3, LRRCC1, PHKG1, PAQR5, CYSLTR1, HES7, FBXW2, ZNF121, FBXW5, RAP2A, CCDC18, CCNF, KIAA1671, SPRED1, ZNF426, MEGF9, PTAR1, MTX3, ADGRG6, C1QL3, EMP2, ZDHHC3, LRRC37A2,
CFAP54, PLD6, NDC1, THRA, ITPRIPL2, MPP7, VASH2, EHF, LRRC75A, HMGA2, ICMT, CLOCK, FBXO34, SLC71A2, TMEM167A, TRPM7, PRRC2B, DESI2, ZBTB44, PRSS53, MCUR1, GALNT11, HYCC2, GOLGA8A, BDP1,
TMEM200B, FAM241A, EPOP, F2RL1, BCL11B, LMBR1, RPS4Y1, SH3TC1, TMEM140, STEAP4, EIF2AK4, CCDC69, EMB, TACSTD2, ARHGAP19, SMURF2, ERCC6L2, TRIM38, BLOC1S6, OLFM1, THSD1, CCDC85C, LONRF2, CDC42BPB, GAN,
ZNF846, NEK7, DENND5A, TPST2, GOLGA6L9, PDE3B, SFT2D2, RMND5B, ZBTB37, OAZ1, TATDN2, PLEKHJ1, NBPF15, PCDHAC1, SLC25A23, CNTNAP3, ZDHHC7, BRICD5, LPAR3, TBC1D16, GAS2L3, ATP6V1C2, ZNF532, ZBTB16, IGIP,
IER3IP1, CCDC62, ATG16L2, RYBP, RNF141, SLC33A1, CSNK1G2, ARMC10, EI24, LIME1, CARD14, DYNLT2, WSB2, ENTR1, DCTN5, RNF207, MSH3, GUK1, ZNRF3, TMEM250, USP6, TERT, ATXN1, SH2B3, CD6,
MAP3K9, SULT1A1, HECA, FNDC10, RAB40A, FOXK2, SACS, RCAN1, PPP1R14B, NUDT4, PGAP6, NACC1, DPYSL3, SLC24A4, XYLT2, TMEM25, B3GALNT2, FLVCR1, PPP1R27, ZDHHC2, PAQR3, INAVA, LPP, ARHGAP42, NT5C3B,
PCDH7, GK5, TNFRSF25, KCNK6, ATXN7L3, IRS1, ATXN1L, ZNF8, EFCAB12, SLTM, SZRD1, ZNF442, ST8SIA1, SYNC, NDST1, CATSPERH, PBX1, FN1, RNF149, DBNDD1, RAB40B, MAN1A2, DVL1, RBSN, PTGS1,
VCAN, DICER1, ITCH, ZBED1, AMFR, PRKAA2, PI4K2A, SIPA1L2, REPIN1, ADAM32, ENKD1, PCDHGA1, SLC25A37, PIEZO1, TMTC4, TXNRD1, CEP350, PTPN14, PHACTR2, MPRIP, SCAND3, ZNF75A, CTSH, CRK, THAP12,
ZNF518A, TNFRSF6B, SLIT3, YES1, SAPCD2, IRAK1, DRAXIN, TRIB2, DPY19L1, TMED7, SMG1, ZNF358, DCBLD2, MYO9A, SNX25, RALGDS, MTARC1, PLCD3, NPIPA2, DENND1C, USP34, RETREG2, TP53, APH1A, C1orf226,
BRCA2, TRNP1, LHFPL5, NADK, TRIM56, TMEM220, GALNT1, NAB1, TTR, GATC, ATP8B1, SLC71A1, SLC40A1, MFSD12, FGFR4, ZNF234, SLF2, RPSA, PSPN, AMY2B, ACER3, SETD7, MLXIP, TUNAR, STARD10,
IL6R, SQLE, MOGAT2, GREM1, ANKRD13D, GFOD1, MDFIC, UBP1, HINT3, PRRG4, PEX26, FAM171A2, VTI1B, C19orf12, PTCD1, SNTG2, GPR176, RELL1, PROM1, PLEKHA8, NOTCH2, WDR74, CCDC68, HPCA, SNN,
FAM53B, LGR6, LINC02762, WDFY1, FAM221A, ELK4
